Set: Tropisetron-100 mg/kg in CMC-Rat-Liver-1d
Species: Rattus norvegicus
Database: Enrichr library DrugMatrix
Set type: genes differentially expressed in rat or human cells and tissues after a compound
Resource: https://ntp.niehs.nih.gov/drugmatrix/

Up-regulated or higher (309):
Naxd, Cdip1, Nme1, Plpp2, Glyatl2, Pxmp2, Sdf4, Abcb11, Msrb1, Trak1, Arhgef3, Plpp3, Use1, Fbxw5, Park7, Prph, Gadd45gip1, Eef2, Lamtor4, Unc45a, Cyp4f6, Tcp1, Rpl10, Tln1, Cyp1a2,
Nit1, Aspg, Dohh, Hp, Sars1, Abcc6, Pxmp4, Slc22a18, Abcb6, Cbs, Cope, Dync1li2, Apoa2, Mtarc1, Nsun2, Med1, Pop5, Rpl12, Asgr1, Ip6k1, Mmp2, Copz1, Mpst, Edf1, Serping1,
Os9, Comtd1, Psmb7, Akr7a3, Galnt2, Cpn1, Khk, Kdelr1, Exosc4, Dnpep, Ndufa5, Wbp1l, Mrpl30, Abtb1, Trappc1, RGD1309362, Mbd3, Rpl10a, Haao, Tacr1, Isoc2b, Atp2b1, Pfkfb1, Slc17a5, Atp6ap2,
Gpat4, Zeb1, Gars1, Tst, Vtn, Nrbp2, Gsta2, Ncln, Dgat2, Akr1a1, Bri3, Rbp1, As3mt, Tp53i13, Kptn, Ubl4a, Psmd13, Rps15, Xylb, Ccdc22, Son, Acaa2, Pkp2, Ftcd, Apoa5,
C3, Thap3, RGD1561181, Rps11, Mvk, Eif3g, Jtb, Tmed9, Etfb, Dhrs3, Slc22a1, C13h1orf115, Tns1, Psmc4, Alcam, Pts, Stard10, Mpnd, Sat2, Polr2i, Nop53, Sult2a1, Fam20c, Cox19, Psmd3,
Yars1, Eif4a1, Stbd1, Eef1b2, Eif3h, Slc25a30, Mrpl16, Exosc5, Eif4e2, Hexa, Gstt3, Nr1h3, Thtpa, Dnlz, Snrnp25, Mrps23, Tpt1, Tubb4b, Nfib, Amigo3, Raly, LOC679725, Alad, Hsd17b2, Rnase4,
Ang, Mtdh, Rpl29, Itih4, Ttn, Fbxo9, Ctdsp1, Rtcb, Selenbp1, Slc39a4, Gys2, Bola1, Fetub, Rnd2, Ddx24, Mrpl27, C5h1orf50, Nob1, Rps3a, Prodh2, Cnppd1, Mgat3, Lamtor2, Amfr, Pbld1,
Isyna1, Pemt, Nme3, Upb1, Lamp1, Sdc2, Grhpr, Cd74, Jade1, Sts, Dcxr, Apoe, Plbd2, Ndufa3, Pon1, Ndufs7, Pmvk, Fam32a, Gne, Pgp, C1qb, Acads, Isca2, Ppcs, Rex1bd,
Klkb1, RGD1565157, Puf60, Mrps35, Bnip3l, Apoa1, Nop9, Rdh7, HSD3B, Diaph1, Timm13, Serpina3c, Clta, Csad, Cyp51, Akap17a, Rnaset2, Mvd, Rps19, Itih3, Psmd2, Akap8l, Cabp1, Rrbp1, Esd,
Proc, RGD1564906, Tgm2, Ttc19, Tmem205, Hmga2, Gcgr, Mecp2, Usf2, Npc2, Acaa1b, Pnpla2, Sparc, Man2c1, Abhd2, Rarres2, Txndc15, Mrps12, Lhpp, Serpina3n, Pecr, Slc22a7, Rpl6, Psme1, Urod,
Cavin3, Pmpca, Stt3b, Pitpnb, Ctsf, Rab17, Apoc1, Dynll2, Asgr2, Atp9b, Ndufb7, Fabp1, Psmd4, Lman1, Zdhhc16, Urah, Retsat, Ubxn6, Azgp1, Cops4, Spp2, Klf9, Fdft1, Cideb, Ahcy,
Cpt1a, Creg1, Ccs, Osgin1, Sod1, Bach1, Fahd2a, Ttc1, F10, Hspa8, Acadl, Yipf1, Mif, Rpl39, Pigr, Mrpl43, Sgta, Bsg, Nlgn2, Popdc2, Glod5, Fads2, Acadvl, Pgcka1, Cox7a2l,
Fuca1, Emc3, Mogs, Mrpl28, Tmem214, Fcgrt, Dnajb9, Rps6, Decr1

Down-regulated or lower (291):
A2m Aadac Aadat Abhd8 Abi1 Acadm Acly Acox1 Acox2 Acsl1 Adh1c Adtrp Auh Akr1c14 Akr1d1 Alb Aldh3a2 Aldh6a1 Amacr Ankrd13c Anxa1 Araf Arap1 Arl6ip5 Asic3
Tat Atp5f1a Atp5mc2 Atp5pb Atp5po Avpr1a Baat Babam2 Bcap31 Bckdhb Bkgd C18h18orf32 C4bpa C4bpb Ca3 Calm2 Canx Cavin2 Ccdc80 Ccl6 Cd302 Cdc42 Cdc50a Cdh1 Cdo1
Cept1 Ces1c Cfi Cib1 Cisd1 Clpx Cmbl Comt Copa Cox14 Cox7b Cp Cpb2 Crb3 Crem Crot Csrp1 Cstb Cth Ctsc Ctsh Cxcl12 Cyb5a Cycs Cyp2a2
Cyp2c11 Cyp2c22 Cyp2c6 Cyp2e1 Cyp3a18 Cyp3a23-3a1 Dab2ip Ddc Depp1 Dhtkd1 Dlc1 Dnajc15 Dpyd Dpys Dstn Dusp11 Ece1 Echs1 Egfr Eif5 Enpep Enpp3 Ethe1 Fabp7 Fasn
Fbp1 Fgb Fndc3a Fth1 G0s2 G3bp2 G6pc1 Gamt Gbe1 Gc Gck Gckr Gdi2 Gk Gldc Glul Gnmt Gnpnat1 Gstm1 Gsta3 Gucy1b2 Hadh Hadhb Hao2 Herpud1 Hnrnpk
Hnrnpm Hprt1 Hrg Hsd17b6 Hspa5 Hspe1 Ibsp Icam1 Insig2 Itm2c Kcnt1 Kdelr2 Pnp Kynu Lamp2 Lcat Ldha Ldhal1 LOC100125365 LOC120101643 LOC685548 Ltap1 Mal2 Manf Maob
Map2k5 Map4k3 Mbl1 Mcee Mdh2 Mgst1 Mpc1 Mrfap1 Mrpl15 Mrpl17 Mrpl53 Mrps5 Mrps7 Mtarc2 Mtch2 Ndufb11 Ndufb5 Ndufb8 Ndufv2 Nedd4 Nedd8 Nfe2l2 Nipsnap1 Nipsnap3a Nit2
Notch2 Npm1 Nptxr Nr1h4 Nrep Nsdhl Nudt7 Orm1 Otc P4hb Pabir1 Pah Pccb Pck1 Pdcd6ip Pdia3 Pdia4 Perp Pfdn1 Pfdn5 Pgap6 Pgk1 Pgm2 Pgrmc1 Phb2
Pklr Plac8 Plg Pnrc1 Pon2 Ppa1 Ppp1r3c Prdx1 Prdx4 Psma1 Psma5 Psma6 Psmb3 Rab11a Rab38 Ran RGD1565889 Rida Rnls Rpl23 Rpl35a Rps17 Rps20 RT1-Da Sar1b
Sc5d Scp2 Sec22b Sec23b Selenof Selenop Septin9 Serp1 Serpina10 Serpina3m Serpind1 Serpini2 Sert1 Shmt2 Slc10a1 Slc16a1 Slc19a2 Slc27a2 Slco2b1 Smad5 Smim14 Snrpel1 Snx3 Snx5 Sod2
Spcs3 Srd5a1 Stac3 Sub1 Sult1a1 SULT1C1 Sult1e1 Sumo3 Tbca Tent2 Tfg Tfrc Tgoln2 Timm10 Timm23 Tln2 Tm4sf4 Tm9sf2 Tmed10 Tmed2 Tmed7 Tmem176a Tmem256 Tmem50a Tprg1l
Tram1 Tsc22d1 Tspan12 Ttc13 Txn1 Txndc12 Txnip Ube2b Ubl3 Ugt2b15 Uso1 Vps25 Vps29 Yipf5 Zfp36l1
